Set: CPC006 PC3 24H-BRD-K08316444-0.63
Species: Homo sapiens
Database: Enrichr library LINCS L1000 Chem Pert
Set type: genes differentially expressed after treatment with a drug or compound
Resource: https://clue.io/

Up-regulated or higher (28):
- ABHD2 (abhydrolase domain containing 2, acylglycerol lipase)
- ACTL7A (actin like 7A)
- ADH5 (alcohol dehydrogenase 5 (class III), chi polypeptide)
- ADRB3 (adrenoceptor beta 3)
- AP3D1 (adaptor related protein complex 3 subunit delta 1)
- APEH (acylaminoacyl-peptide hydrolase)
- AQP1 (aquaporin 1 (Colton blood group))
- ARF4 (ARF GTPase 4)
- ATF1 (activating transcription factor 1)
- CTRB2 (chymotrypsinogen B2)
- DYSF (dysferlin)
- EIF2B3 (eukaryotic translation initiation factor 2B subunit gamma)
- EMC7 (ER membrane protein complex subunit 7)
- GNL3L (G protein nucleolar 3 like)
- HNRNPH3 (heterogeneous nuclear ribonucleoprotein H3)
- KCNJ1 (potassium inwardly rectifying channel subfamily J member 1)
- KIF5B (kinesin family member 5B)
- LDB3 (LIM domain binding 3)
- MCM3 (minichromosome maintenance complex component 3)
- NOS3 (nitric oxide synthase 3)
- OXCT1 (3-oxoacid CoA-transferase 1)
- PHKB (phosphorylase kinase regulatory subunit beta)
- PNP (purine nucleoside phosphorylase)
- PRKCI (protein kinase C iota)
- RAD50 (RAD50 double strand break repair protein)
- TAF1A (TATA-box binding protein associated factor, RNA polymerase I subunit A)
- TSKU (tsukushi, small leucine rich proteoglycan)
- VIPAS39 (VPS33B interacting protein, apical-basolateral polarity regulator, spe-39 homolog)

Down-regulated or lower (12):
- SYTL2 (synaptotagmin like 2)
- IKBKE (inhibitor of nuclear factor kappa B kinase subunit epsilon)
- PPIA (peptidylprolyl isomerase A)
- GUCY1A2 (guanylate cyclase 1 soluble subunit alpha 2)
- CHRNA5 (cholinergic receptor nicotinic alpha 5 subunit)
- FOLH1 (folate hydrolase 1)
- TMEM267 (transmembrane protein 267)
- BLMH (bleomycin hydrolase)
- ACTA1 (actin alpha 1, skeletal muscle)
- MIF (macrophage migration inhibitory factor)
- CPNE6 (copine 6)
- KIF14 (kinesin family member 14)
